CRCGN015_MCF10A.WT.HP_24H:M07
Homo sapiens, Harmonizome dataset Carcinogenome Chemical Perturbation Carcinogenicity Signatures

norethynodrel 100.3 um perturbation at 24 h in MCF10A.WT.HP (Carcinogenome)

Set type: small molecule perturbation
Association: gene-small molecule perturbation associations by differential expression of gene following small molecule perturbation
Measurement: gene expression by L1000 assay

Increased expression (1000):
HMOX1, ABHD4, MLLT11, TXNRD1, CHIC2, WIF1, GLRX, DUSP14, PSMD2, LRP10, SQSTM1, POLD4, DNAJB2, OXSR1, TP53BP2, P4HA2, TICAM1, STXBP1, GFPT1, DDX10, RELB, STX4, ARHGEF2, CCDC92, AARS1,
PMAIP1, RAP1GAP, FHL2, GABARAPL1, KLHL21, BAG3, SLC7A11, MAP1LC3B, ARMCX3, NABP1, ALAS1, CLTC, FOSL1, TNIP1, ATF3, CYP4F11, SYNGAP1, AP1G1, TRIB1, MACO1, SERPINB8, LOC128125814, MSX2, NUCB2, IST1,
KEAP1, TERF2IP, WIPI1, DNAJC3, TMEM40, CD55, PKP1, NPC1, MAFG, IL36G, MYH9, CADM1, ELL2, RALA, CTSL, RRAGC, AFF4, FOXO4, TFE3, SLC35F5, NFE2L1, UGDH, OSGIN1, NDEL1, IL36RN,
ALOXE3, SPSB1, PTHLH, PPP1R15A, KCTD9, PCYT1A, TUFT1, CARS1, MAP7, CRCT1, VSIG2, RTN4, PANX1, CYTH2, MYO5A, HSPA1A, DNAJB9, ID2, PGPEP1, PSEN1, TJP1, SLC2A1, SH2D2A, RB1CC1, BRAF,
LOC127933115, VAT1, ITPKC, SRP14, LARP6, GARS1, NIT1, MANF, CCS, WDR44, LGALS8, CEBPG, ULBP2, DYNC1LI2, DDA1, ISG20, AVPI1, FEM1C, RNF103, TTLL7, CDPF1, GOLT1B, CALCOCO1, ITCH, UBQLN2,
SENP2, DLGAP4, IER3, NUDT9, NDRG1, SAMD9, CTC1, IFRD1, SEC62, CHAC1, IL33R, F11R, NRBF2, ATOSB, ATF6, SPRR2B, YIPF1, CSF2, HPSE, OCLN, TNFAIP1, H2AC19, KCNK1, RAB27B, LOC114841035,
PPP1R13B, GCLM, H2BC21, RASAL2, SLC3A2, BSDC1, ADAM17, FBN2, IL4R, SERINC1, OSBPL2, JUN, NUP58, LCOR, TMEM41B, BTG1, PERP, WFS1, MTCH1, XIAP, EMC3, SLC6A9, PPARD, IL26, SDCBP,
LIN37, SMIM40, GRN, DNAJC6, SPATA2L, HSPA5, KIF13B, BAMBI, ABL2, HIVEP1, CDSN, KRT34, SIK3, PTPN1, HMBOX1, GBA1, GABPB1, SEC24A, CBR3, PRSS8, SERPINB7, RAB8B, ZNF750, PF4V1, INHBE,
WDR26, SH3BP5, MMAB, HSD3B2, GTPBP2, MAP3K20, ECM1, GAN, TMBIM1, CYP19A1, CCPG1, DAB2, KCTD5, MVP, OLAH, BDKRB2, FGF20, BCL2L13, FYN, RFX3, PI4K2A, HSPA1B, DOCK5, SLC12A6, HBEGF,
KDM6B, CRELD2, PRSS22, TCP11L1, WDTC1, HERPUD1, GAREM1, UBE2H, ADARB2, ETFDH, ZFY, RUBCN, GID4, WIPI2, TBX3, ULBP1, TNFRSF1A, CEMIP2, VGLL4, P3H1, IL1A, LRRC8E, MBD1, ANO10, PGRMC1,
EMC7, BLVRB, ALOX12B, STC2, GDI1, TNFRSF9, FICD, RUNX1, ATG13, CTSA, ITPRID2, HYOU1, JHY, MYL9, CPT1A, ATG4A, SLC35B1, SMURF1, ERO1B, HECTD3, ST3GAL1, CAMTA2, ZNF254, TAF13, WBP1L,
C6orf89, TPST2, IKZF3, TNFSF15, NRG1, RND1, AKAP17A, SPTLC2, FOXD1, HDLBP, KRT6A, POPDC3, CCL2, ARHGAP17, FGF4, MXD1, LMTK1, VEGFC, PSG2, DENND4A, HBP1, AVEN, DDX42, LPO, H2AC6,
SOX30, GADD45A, PCSK5, ZRSR2, SMR3B, CANT1, MAP1B, AKR1C1, STAU1, PDXDC1, TMEM127, CYSLTR2, UBQLN3, TRIB3, CIRSR, PDLIM1, SMR3A, RGS20, CREB5, YIPF4, SDC4, HSPA13, IFT54, TIMP2, RIOK3,
MTRF1L, GPC1, RCOR1, PLEKHM2, ATG2B, PLA2G15, TNFAIP8L2-SCNM1, REXO2, SEL1L, LNPEP, BTBD7, CSRNP2, RNFT1, ITSN2, CDIPT, SLC25A31, LIG4, SIL1, TRIM16, SFRP5, TMEM50A, KRT6B, PSEN2, RABEP2, IL1RAPL1,
INHBA, ZFP69B, NR0B1, ATP9A, GORASP2, CYLD, TPD52L1, KRTAP2-3, DYNLT3, RAB30, DSG3, KERA, ITGA6, LSR, CARMIL1, EHD1, INPP4B, SBSPON, RHOF, SLC31A2, CCDC186, ADAM2, GNGT1, IGF2R, SPATA17,
KRT16, DNAI4, PEX13, STON1-GTF2A1L, SDF2, ODR4, GPR137B, CALCOCO2, TNFSF9, PLPP1, SLC20A2, ZNF365, ADAMTS9, DGKE, RAB32, SUPT6H, YOD1, H2BC11, KCMF1, SLC38A1, SPANXB1, CWH43, NFKB2, ENAH, WARS1,
TNN, HPSE2, HHIPL2, ACTR3, TNFSF18, PLAAT3, RHOG, CCDC144A, ULK1, GCM2, TMEM59, NECTIN2, ZNF426, ARHGEF5, P2RX3, YIPF3, MALT1, ZMYM5, FBXO2, DYNC1I2, HCCS, MORC1, MKLN1, SIAH1, OS9,
INO80B, PPP1R11, ZC3H12A, ARL14, ZNF80, SLC12A2, PLEKHF1, EML1, ECD, SPAG9, OTUD7B, CRISPLD2, OPTN, OR1A1, NPHP1, JUND, SMIM10L1, DOK7, ELL, PPP4R4, CHMP1B, ZNF682, INSL4, MMP1, DSTN,
USP47, ZNF674, RAB9A, BMP6, SOX9, BMP2, TSC22D2, STAM2, COMP, KCNJ10, PDE6C, ZNF764, IFT70A, CATSPERB, CCNJL, MAGEB3, DLX2, GSTA1, IDS, TFG, BRDT, FBLN2, GPATCH2L, EDC3, SCAND1,
TAPT1, EGR4, STX5, ITGA5, PPEF2, KIAA0319, AGPAT4, FRK, LOC100996750, IFNA8, MAP4K4, ATP6V1H, PI3, F2RL2, IL11, TRIM49D2, TUBB2A, BTK, ABCC1, IER2, CBARP, ANKRD44, NOMO3, ZBTB33, HYI,
TAC3, SENP5, RBP4, CDC34, CYSLTR1, RBKS, ZNF81, LAMB3, OR10H3, B3GALT4, MAN2A1, GNAI2, TRPA1, WDR33, TTC17, ADGB, TIGD6, MYF5, ART4, BLZF1, CHRM2, ADAMTS5, SPATA31C1, UEVLD, IDUA,
BNIP3L, FST, RING1, EIF2AK3, SERPINB2, KRTAP9-9, TM9SF3, OFD1, AMOTL2, IRF6, USP9X, KLC3, PAPPA2, AOC2, WNT5B, IRF7, TNFRSF12A, PPP2CB, SAGE1, KRTAP1-3, DNAJC1, AMELX, SCN11A, OPN3, CNRIP1,
ZNF214, IMPG1, HDAC5, EPHA2, SBNO1, DLX5, NSFL1C, STAM, ETNK1, IL18R1, ARL8B, GLP2R, HTR2C, ACVR1, HSPA6, ADM, IPPK, ARID3A, ZNF222, CYB5R1, IL23A, SLC25A30, CYTH3, ZC2HC1C, CLCN4,
ZNF157, LYPD3, LAPTM4A, WBP4, BLTP3B, ASNS, TALDO1, EIF2B4, SLC6A13, PINK1, UBE2G1, PCDHB8, PTPN21, AP4E1, PLA2G2F, DUSP4, KLHL7, ACADVL, TMEM184B, GPX2, ATXN3, ST6GALNAC2, EXOC6B, OSGIN2, CLDND1,
NEU2, IL37, JCAD, ZNF711, RNLS, FDX1, BPNT2, PPP2R5B, TMEM156, VPS11, H2BC4, STK10, TSBP1, ENTREP2, MAFF, HS3ST3A1, MROH9, CRISP2, CHPF2, ZNF536, NCF2, KIF3B, VWA5A, DDX27, SPO11,
SARS1, R3HCC1L, HSPB8, CDC73, ZNF225, N4BP1, ST14, PDGFA, GALNS, CCR6, GP6, KCNV2, EIF5A2, IL22RA1, RABGEF1, MAGEB4, FSTL1, CABP5, DNASE2B, KLF4, KCNJ2, ZNF804A, LHCGR, DHX32, BMP15,
GCNT1, S100G, TMEM144, SEMA3D, EMSY, H2BC12, ATG2A, IL21R, MAPK8, ARHGEF18, CSGALNACT2, TEX12, SLCO5A1, RNF24, ADAMTS6, PDCD1LG2, PRRG1, KRT8, TM4SF20, FASLG, PIGA, OVOL1, FOLH1, DDRGK1, TRIM49B,
LDHAL6B, BDKRB1, WDR25, SMPD1, RIPOR1, RNF39, PSG5, MCF2L2, KIFAP3, BPGM, IGF2BP2, ERBIN, ALDH2, ZPR1, H2BC9, UNKL, STRN, SERINC3, ADAM29, SLC35F6, RNF11, DUSP8, DYNC1LI1, RC3H2, UBXN7,
KLHL36, SLC4A1AP, VAMP4, ZXDB, SPINT1, GFOD1, USH2A, GATA2, CFAP43, CRYBA1, SLC25A20, ASB7, SLC13A1, MAPRE2, TM7SF2, IFNA5, SH2D4A, KIF16B, ARG2, TAS2R9, RPA4, GHRH, GCC2, THAP9, GCC1,
HGD, IL12RB2, HTR1D, CST5, CD2AP, PHF14, TM9SF2, CTNS, IFNA2, USP6NL, MCUR1, LCE2B, SH3TC2, AKR1C4, LRRC41, SIM1, GLRA3, RAD21L1, KLF3, OXT, KLRC4, RAB11FIP5, PDE6H, DAPK3, KLC1,
SULT1A2, CDH9, GALR2, ASCC1, CYP27B1, KLHL24, CFHR5, SLC4A7, TSG101, MICALL1, FAM90A1, MID2, ADAMTS8, PLK3, TAS2R16, ZNF471, RHOC, USP9Y, SLC25A44, GRB7, BTRC, SEPHS2, FAM222B, INVS, GOLGB1,
SNX11, CST2, LHFPL2, SPRR1B, PLAU, RAPGEF2, PHF21A, USP11, IGF1R, PAOX, ZNF780B, MAN2B1, MTUS2, PLAC1, MED8, ACTN4, CYB5R2, TENM3, PLD2, CYP11B2, PDE1C, EPAS1, LRAT, DNAJC28, TFAP2A,
PLEKHO2, ATXN3L, FURIN, SERPINE1, RAP1B, ZNF613, STATH, FAM135A, DNAJB1, DMTF1, ADRB2, TAS2R8, PCYT1B, NGFR, YTHDF1, CRISP3, KNL1, HYAL4, PTGFR, SOX1, SNX13, ORMDL2, H1-2, SPIN2A, ATP6V0E1,
MINAR1, ENPP1, PIWIL1, MOBP, PPP3R1, VHL, ACOXL, CLDN14, ELMO2, TTC4, HECA, SEC24C, FAM114A1, CNKSR2, NDRG4, ZNF407, YPEL5, LYPLA1-TCEA1, PAQR5, PLPP3, EGF, STYK1, SKIL, LMF1, FGF3,
RFPL1, LPAR1, PRELID3A, GATAD2A, CYP7B1, FETUB, LGALS13, HRH4, FOXG1, MCOLN1, LONRF3, CCN2, NSUN7, TDP2, PRND, SARAF, PXDC1, ABCC2, ICAM5, DOCK9, ZMPSTE24, ABCG1, PCDHGA9, SOWAHC, TBC1D19,
ERV3-1-ZNF117, SLC30A4, IL17F, CAVIN1, UPP1, CFAP68, FOS, FAM110B, B4GALNT1, DAPP1, NOCT, PPP1R16B, NR1I3, TRPC3, SPRR3, LRCH3, PLEKHM1, IRGQ, SRP19, PSMD4, RORB, IGFBP3, COL17A1, AICDA, CMKLR2,
TTPA, CSNK1E, HS3ST3B1, RNF25, VPS8, EGR1, ZNF281, SLC19A3, AP5Z1, DRD1, ABCA1, H2BC17, APOD, IFNA1, TMC7, PCDH8, TNFSF11, LMTK2, OR2F2, GMEB2, ZBTB17, GCM1, TRIM23, CNMD, PACC1,
H2BC15, ATP1B1, MARK4, UBR4, MLNR, RAVER2, SLC30A1, BRINP1, DKKL1, ITGB1, SEC31A, CABYR, MON1B, SPRING1, CDH12, DNAI7, HSD3B1, BDNF, FAM13C, MTHFD2, EVA1B, GABRR1, PPARGC1B, TMEM248, SEC14L5,
SLC25A21, COLEC10, EXO5, ZNF155, ZNF235, ACOT13, TSGA10, AMN, MBTD1, CERS2, SLC67A1, CST1, BMP2K, CFAP44, WNT11, AFTPH, N4BP3, BHMT2, FBXW10B, MATN1, MAST4, ITFG1, WRNIP1, DSG1, UTY,
ARMCX5-GPRASP2, SPACA1, GCNT3, CLCF1, PFKFB3, KDM5A, CLN8, UGT1A8, AKR1C3, HBA1, ZNF549, ARHGAP32, SLC33A1, ZNF165, GNRHR, IRS1, FEZF2, DDI2, TMEM87A, NXPE4, WBP2, TCHH, NALF1, GABRB1, CNOT4

Decreased expression (1000):
CDC20, PSRC1, TIMM9, UBE2C, CCNB2, DCK, PCNA, CCNA2, MAD2L1, STMN1, BIRC5, CDK4, C1QBP, CDK1, POLE2, TOP2A, KIF20A, PLK1, TSEN2, BZW2, MYC, CDC45, MRPL12, OXCT1, DDIT4,
DLGAP5, PCBD1, TARBP1, KIF14, SLC5A6, PAFAH1B3, SUV39H1, CDC25B, IARS2, SDHB, CENPA, PBK, RPIA, ASPM, AURKA, TROAP, HMMR, PSME1, KIF4A, PSMG1, LBR, LSM2, UQCR10, HADH, SESN1,
MCM3, NUSAP1, NCAPH, PIMREG, COG2, CCNF, NIPSNAP1, CDCA3, CRTAP, NLRP4, NUP133, RPA3, YKT6, PYGL, TACC3, CDKN3, RUVBL1, OXA1L, S100A4, PPA2, NCAPD2, TPX2, PTTG1, B4GAT1, TP53,
NCAPG2, CCNB1, HMGB2, FOXM1, CDCA8, HDAC2, GTPBP8, CYCS, PRC1, MPHOSPH9, ITGB3BP, ITGAE, RPL39L, PARP2, PDSS1, KIF15, OIP5, MRPS2, CS, DBF4, LMNB1, TRMT5, THAP11, C2CD5, SMARCD2,
FEN1, KIF11, SNRPE, ACOD1, CBX3, NEK2, POLR3K, TRIP13, NPM3, FKBP5, FAM216A, DEPDC1, SNRPA, MIS18A, GINS1, CD320, SLC25A10, RACGAP1, ADSL, TMEM109, SNRPF, BCS1L, FANCI, DPYD, CDC7,
DHFR, HJURP, NUP205, ASF1B, MCRS1, AURKB, PMS1, SLC37A4, MKI67, HMGB1, CEP55, NUP37, GINS2, DTYMK, PCCB, PA2G4, LSM5, ZNF83, HMGN4, TSPAN4, RFC3, SPDL1, FBXO5, DUT, SMARCD3,
CPNE3, CKAP2, TOMM22, COQ3, GEMIN2, KIF18B, PGM1, TTK, AKR7A2, COG7, PLSCR1, FXN, CENPU, GTSE1, LSM3, DERA, NIPSNAP2, MCM6, ZNF783, TKT, NUP107, EBNA1BP2, MRPL3, BRCA1, ACYP1,
ERCC6L, TCTN1, TSPAN6, ISOC2, NDUFA7, ANAPC1, ZDHHC6, VRK1, PSIP1, COQ2, ADISSP, NEIL3, POLE3, TMEM168, IMPDH2, EXOSC8, MCM7, TIPRL, MTHFD1, CENPM, GNPDA1, TMPO, SSRP1, PARP1, POLR1A,
MRPL16, NUP42, RBMX, GTF2A2, EZH2, SH3D19, LSM6, ADH5, CRYZ, NOLC1, UBE2S, PAXIP1, UXT, MRPS16, PSME2, NISCH, RFC2, PUS1, LDHD, LETMD1, NAT10, NTHL1, CCNG1, RALGDS, MDC1,
AGL, NUP85, GGCT, CD58, HOXA5, IFRD2, ZWINT, SNRPD2, NUP93, DEK, PRCP, OSGEPL1, CKS1B, HAUS4, PRMT1, POLD1, GPHN, NT5DC2, CKS2, STOML2, PRPF4, LRIG1, POLG2, BTBD2, GALNT11,
ASCC3, ENTR1, CCNB1IP1, NDUFB2, LSM7, SNRNP40, SPC25, PAICS, SRSF3, RLIG1, MYBL2, CETN3, SPPL2A, ATP5PO, TCEAL1, SLC2A4RG, SLC27A5, ABCE1, CDC25C, SDHAF3, PSMB8, TMX1, PAK1IP1, MCM5, CHEK2,
LSM4, TDP1, FKBP3, THEM6, DTL, EXOSC9, SNRPG, DDB2, SUPT16H, RNPS1, DSCC1, TASOR, UBR7, SUCLG2, KANSL2, COASY, WDR3, POLR2F, HNRNPF, HMGN2, APEH, BTBD1, ATP5F1D, MRPL11, RSBN1,
SRSF7, ANP32A, CDT1, FUS, TK1, SKIC8, MRPL17, NOP16, RAN, ZNF32, COX16, NNT, KIAA0586, RRM1, DNPH1, DARS2, PAM16, GPSM2, KIFC1, KIF23, NHP2, CKLF-CMTM1, NUCKS1, POLA2, SMC4,
CENPS-CORT, NCAPD3, EVL, NDUFS3, TM7SF3, POLD2, ANAPC15, GMPR2, SYNE2, DPH2, UBAC1, MRTO4, UQCRC2, SAC3D1, G3BP1, IPO4, CABIN1, RSU1, ZFAND1, SRSF2, PCLAF, PCF11, NELFB, KAT2A, QARS1,
MKKS, DFFB, DNMT1, ZNHIT3, MRPS7, ESD, SYPL1, FAF1, ATP5MC1, THOC7, TRIM28, PARPBP, VDAC1, NME1, MFF, SF3A3, AHCY, FKTN, FASTKD3, STX10, POLA1, MYCBP, RUVBL2, OXLD1, SSBP1,
USP1, RMI1, U2SURP, FBL, DNAAF2, ZWILCH, UBE2G2, AP3M2, ATP5ME, LSM12, HMGN1, APEX1, HSPA14, SRMS, NUP54, DSN1, SPAG5, UNC119B, ABHD10, ENOPH1, MRPS27, ALG6, ANAPC5, BORA, GATD3,
SPG21, SUMF2, FLOT2, RPL26L1, FIS1, CLN6, AAAS, MDH1, SNU13, ANP32B, TRIM66, POLR2M, NDC80, TIMELESS, NUDT1, SETMAR, PUS7, ZNF16, REPIN1, BOLA1, ELP4, SLC30A9, TEX10, CASC3, DKC1,
RNPEP, TSC22D3, NSMCE4A, CCT7, HSD17B10, SNUPN, CTDNEP1, TFAM, FABP5, NABP2, COA1, UNG, MRFAP1L1, NME4, XPO1, UBA2, SINHCAF, IMPDH1, KANSL1, BANF1, LIPT1, RFC5, NIF3L1, GPD1L, FASTKD1,
HACD3, AP5M1, DNAAF5, GEMIN4, MCM10, TIA1, RYK, PGAM4, MRPL23, CA9, PXMP4, BRIX1, LDHB, PIGF, PPIH, TP53RK, APPL1, PSMA4, GCN1, EIF3E, RWDD2B, GYS1, PRKDC, MRPL39, ICMT,
COMMD8, WDR82, CYREN, MAK16, CENPE, SNX6, NOL8, EXOSC5, TRAPPC3, CLNS1A, MSMO1, PIGN, SMARCC1, GLOD4, LAGE3, SIGMAR1, POP5, IFITM3, CSE1L, MDH2, SMYD2, CNIH1, ZFP30, NOL11, CHAF1B,
H2AZ1, WDR12, MGST2, MYL6B, HLTF, MNAT1, IGFLR1, MRPL19, SNRNP25, SIVA1, CREG1, METTL4, ZNF274, HYAL2, TUBG1, HNRNPA2B1, COPZ1, TARBP2, HAUS7, PAGR1, PXMP2, GCSH, ZNF692, PMPCA, CCT6A,
KIF20B, RCC1, TIMM10, TIMM13, EIF2B1, RBL2, MCUB, ERAP2, TAF15, MRPS33, AUNIP, USP39, OXSM, RFC4, UTP20, PPP1R8, NUTF2, POLE, MED28, RAD51AP1, SELENOF, MCM4, LGALS3BP, HNRNPA3, ARHGDIB,
TCERG1, CHAF1A, SLIRP, HDHD5, ATP5MC3, RRP9, APRT, EMC9, PNPO, YEATS4, CDKN2C, SRRM1, PHF2, TUSC3, GTPBP3, TBP, GSTK1, CCDC86, SF3B3, TCOF1, RABEPK, NIT2, BACE2, GCA, PNN,
FRAT2, NDUFB6, CCT2, ZNF443, MLST8, CSTF3, HNRNPD, CAND1, AIMP1, VDAC3, METTL17, NUDT6, SNRPB, EIF4E, MMS19, CENPF, ARF5, MAT2B, SDHC, TOMM6, RAPGEFL1, ELP5, NASP, CDK2, BTN3A2,
MCMBP, KDM1A, HEATR3, ARL10, DCAF7, QTRT1, CDC23, PFKM, PPP2R3C, THYN1, DCPS, TATDN2, PSMA2, TUBA1B, TSPAN12, PTK2, POLR1D, AGPAT1, EIF4B, SLC25A13, RRP1B, URB2, MRPL58, F2R, NUP43,
ARL6IP4, RBM23, SLC25A5, POLR2K, UBA3, DDX39B, BOP1, SLC17A9, TTI1, NDC1, LY6E, PDCD2, ACY1, DDX50, FGL2, BLOC1S1, DDX46, LRRC20, SEPTIN9, RNF103-CHMP3, THAP12, TRAP1, NEDD8, POT1, JRK,
RSRC1, ATAD2, ACADM, ASAH1, ACTA2, HMGB3, ATP5F1A, MRPL42, LY75-CD302, CBX5, EVI2B, SEH1L, RXYLT1, GRSF1, SEPHS1, DEAF1, WDR43, PLAC8, PTGES3, HNRNPR, SHCBP1, SLC25A12, TFDP1, NSD2, FKBP10,
ABT1, PGAM2, SCML2, TOP2B, FAT2, BUB3, MRPS34, ZNF22, ESPL1, TAF5, ACP6, MRPS30, TOMM20, TMEM183A, EEF1E1, INTS8, MRPL35, SHQ1, TRIM14, TOMM70, THOP1, GNG4, TFB2M, PTCD3, SF1,
WRAP73, TMEM14A, URM1, DEXI, SLC25A11, CENPX, NDUFS7, RIC8B, TMEM243, ACTR1B, EIF2AK2, MRPS18B, CUEDC2, PLAT, NPM1, ZNF106, STAT5B, TIMM23, HNRNPDL, PRKAG1, GART, PTMA, NCAPG, TMT1A, AGPAT5,
ATP5PF, HPRT1, G6PC3, IPO5, SCAP, PDHB, ELAVL1, RIOX2, P3H4, UBE3C, SS18L2, IPO7, XRCC6, DCTPP1, UQCRC1, ZBED8, INTS14, FIBP, NAA15, CISD1, LARS1, CAPRIN1, SCGB1D1, KLHDC3, SLC25A40,
GAR1, IMPACT, CPOX, NXT1, TENM4, PPIE, FJX1, RBBP4, ENY2, INTS3, EIF3K, POLR2G, ATP5MF, UCHL5, PRR7, FANCC, GEMIN6, PTPN3, XRCC5, FDFT1, RAB27A, NUP210, MAP3K6, RRM2, TM2D3,
TMBIM4, RCAN2, TMEM100, LBHD1, DCTD, UBB, LILRA6, CCNI, CNNM3, ARHGAP15, TMEM260, MACROD1, IFITM2, FIRRM, GYG1, GTF3A, RNF130, SMYD5, MAZ, PCYOX1L, CLASP2, CCT4, HNRNPM, GNL3, PIP4K2B,
TMEM106C, TSPO, LILRA2, BAHCC1, PPM1F, UBP1, RBX1, RWDD1, CENPN, PHB2, AIMP2, PCNP, TPCN1, NFYB, INCENP, BLM, NDUFA10, SET, EXO1, LTA4H, TRIAP1, PIK3R1, MGP, CBR4, PPM1G,
TRMT61B, FAM234B, SNX10, THG1L, ANKRD49, DCLRE1B, ZNF862, ZMYM3, FAM3C, TWNK, LYSET, PSMB9, ARHGAP19, METTL3, AGK, JADE2, EIF3D, ICE2, SLC26A2, IFIT5, PRPF19, TSEN34, SERPINF1, SMARCE1, GNG10,
MPV17, MELK, NHLRC2, ASTE1, PSMG2, SEC23A, RBM14-RBM4, KDELR1, TBCD, VBP1, ORC6, CIRBP, XPC, BCCIP, RPP25, PRR11, PCBP4, SOAT2, TMEM120B, PRPF31, MRPL44, SRP9, POLK, CUTC, MRPS22,
AK2, GPN3, MCAT, MTA2, CBR1, COQ8A, MATR3, PDIA5, LCP2, BID, IMMT, SDHD, CLEC7A, COQ6, SLC25A36, PUS7L, POLM, COPS4, DHX9, VAV3, BRD3, USP19, SLC9B2, DCXR, CATSPER2,
SLC1A3, ECT2, SRSF6, KNTC1, MAP2K5, NETO2, CCDC85B, TIPIN, LMNB2, ATP5F1B, PFAS, WDR74, SH3TC1, DCP2, NAE1, EEF2KMT, DHRS4, POLR2I, MT-ND5, ZNF146, DAZAP1, CHCHD7, CDC6, NLE1, DCHS2,
MRPL9, BRCC3, SEPTIN7, TRA2B, FAM111A, CAPN15, CAPZA2, ALG8, DECR1, EIPR1, ANGEL1, NCKIPSD, ANP32E, IPO9, ENOSF1, SNX17, ECHS1, STEAP3, ASB13, AGAP4, MRPS17, RPL36AL, MYG1, PPP1R14B, ANKRD28,
ENTREP3, EML4, IFI44, NPC2, ZNF510, PLEKHJ1, PHOSPHO2-KLHL23, NR1H2, SEMA4D, BLCAP, LYPLA1, POMK, BLTP2, GALNT14, SF3B5, FRG1, TMEM126B, APIP, GTF2H4, ELOVL6, ZNF248, SYMPK, ADAM15, NARS2, TEDC2,
OAS3, MRPS35, CKMT1A, XPNPEP3, MS4A6A, PALB2, CTNNAL1, DNM1, FCER2, CPVL, SMARCB1, KLHDC8A, SNRPA1, PPP2R5D, CCDC51, EAPP, WDR77, GAMT, HIRIP3, EHMT2, CERS1, BARD1, KIF18A, CCP110, FBXL5
